Organism: Homo sapiens
Source: Enrichr library Drug Perturbations from GEO
Set type: genes differentially expressed after treatment with a drug or compound
Resource: http://www.ncbi.nlm.nih.gov/geo/

Up-regulated or higher (299):
ABCB1, ABLIM3, ACAN, ACP5, ACSM3, ACTA1, ADAM7, ADORA3, ADRA2A, ADRB2, AIF1L, AK4, ALDOC, ALKAL2, ALOX5AP, ANG, ANGPTL4, ANKRD37, APELA, APOBEC3A, ASPN, ASS1, ATP13A4-AS1, BAAT, BASP1,
BCAR3, BCL2A1, BEND5, BEX1, BNIP3, BST2, C12orf75, C1orf162, C1QTNF4, C3AR1, C4BPA, C5AR1, C5orf46, CA12, CA9, CCDC3, CCDC80, CCL11, CCL18, CCL2, CCL3, CCL8, CCR1, CD14, CD163,
CD180, CD72, CD83, CEMIP, CFAP96, CHI3L1, CLDN14, CLEC3B, CLEC4G, CLEC5A, CMPK2, CNN1, COL10A1, COL11A1, COL1A1, COL24A1, COL5A1, CP, CR1, CR1L, CSRP2, CTHRC1, CXCL10, CXCL11, CXCL8,
CYAT1, CYP26B1, DCN, DDIT4, DHRS13, DHRS9, DIRAS2, DPT, DPYSL4, DSP, DUOX2, ECRG4, EDN1, EFCAB3, EFHD1, EGFL6, EGLN3, EMX2, ENO2, EPSTI1, EPYC, ERO1A, ERRFI1, F13A1, FAM110C,
FAM20A, FAM3B, FAR2P2, FBLN2, FCER1G, FCGBP, FCGR1BP, FCGR1CP, FCGR2B, FCN1, FGF13, FHL2, FMO3, FNDC1, FNDC4, FPR1, FSTL3, FUOM, FXYD5, FZD7, GADD45B, GJB2, GNA15, GPR183, GPR65,
GPR84, GPX3, GREM1, GUCY2C, H19, HAMP, HERC5, HILPDA, HJV, HOMER1, HPGDS, HS3ST2, HSD17B6, HSPA6, HTR2B, ID4, IER3, IFI27, IFI35, IFI44, IFI44L, IFI6, IFIT1, IFIT3, IFITM1,
IGHG2, IGHG3, IGK, IGKC, IGKV1-5, IGKV1OR2-108, IGKV3D-15, IGL, IGLJ3, IGLV2-11, IGLV2-23, IL10, IL1RN, IL33, IL6, INHBA, INMT, IRF7, ISG15, ISG20, ISM2, ITIH1, JAM2, JCHAIN, KISS1R,
KMO, LEP, LINC00520, LINC00664, LINC01094, LOC100287927, LOC100506591, LOC100508342, LOC101928505, LOC101929122, LOC101929504, LOC154761, LOC374443, LOC652493, LOX, LPAR5, LTBP2, LUZP4, LY6E, LY86, MARCO, METRNL, MFAP5, MGC24103, MIR210HG,
MMP10, MMP13, MMP3, MT3, MTTP, MX1, MX2, NACAD, NAGS, NBL1, NDRG1, NFIL3, NOG, NPPB, NR0B2, NR1H4, NUPR1, NXN, OAS1, OASL, OLR1, OPCML, P2RX4, PCAT6, PCLO,
PDGFRA, PFKFB4, PGCKA1, PLA1A, PLAUR, PLEK, PLPPR4, PPFIA4, PPP1R13L, PPP1R3C, PRG4, PTGER2, PTGS2, PVALB, RAB6B, RDH16, RGS1, RGS17, RGS2, RGS20, RNASE2, RNASE4, RSAD2, S100A8, S100A9,
SDK1, SELE, SERPINB2, SERPINE1, SHISA3, SIGLEC1, SIGLEC9, SLC13A5, SLC16A10, SLC2A5, SLC38A5, SLC6A1, SLC6A13, SLCO2A1, SMOC2, SMYD3, SPAG4, SPINK1, SPOCK1, SPP1, STAP1, STRIP2, SUGCT, SULF1, SYNGR3,
SYT13, TAGLN, THBS2, TMEM119, TMEM158, TMEM45A, TNC, TNFRSF11A, TNFRSF11B, TNFSF13B, TNXA, TPST2, TREM1, TREM2, TSKU, TYMP, TYROBP, USP18, VCAM1, VSIG4, WNT2, XAF1, ZNF395, ZSWIM5

Down-regulated or lower (301):
AADACP1 ACKR3 ADA ADAMTS5 ADGRD1 ADGRG2 ADGRL4 AFAP1L2 ANGPT2 APCDD1 APOLD1 ASPA ATP8A2 BTBD3 C16orf89 C3orf70 C4orf46 C7orf57 CA2 CA4 CALCRL CASQ2 CBLN1 CBLN4 CCDC89
CCND2 CD1D CD200 CDH13 CDK17 CDSN CENPE CFAP61 CHRDL1 CHRNA3 CHRNA5 CHST2 CLEC14A CLEC1A CLMP CNKSR2 COL21A1 COX4I2 CPM CRISPLD1 CSPG4 CST2 CX3CL1 CXCR4 CYP17A1
CYP46A1 DACH1 DIO2 DIPK2B DIRAS3 DIRC3 DKK1 DLGAP5 DLL4 DMRT2 DNER DPY19L2 DTL DUSP4 ECSCR EDNRB EFNA1 EFNB2 EGFLAM EID2B EMCN ENPEP ENPP5 EOMES EPHX4
ERG ESAM ESM1 ETNPPL ETS1 ETV1 EZH2 FAM162B FAM171B FANK1 FGFBP2 FILIP1 FJX1 FKBP5 FLT1 FOLH1 FOLH1B FZD4 GABRD GASK1B GJA1 GJC1 GLIS1 GNG11 GPC5
GPM6B GPR4 GUCY1A1 GUCY1A2 H2BC4 H2BC9 HECW2 HEY1 HEY2 HIGD1B HLX HSF2 ID3 IFT70B IGFBP3 IGFBP6 IL13RA2 INHBB INPP5A INSR ITGA1 ITGA2 ITGA6 ITGA8 ITM2A
KBTBD11 KCNE3 KCNE4 KCNJ2 KCNJ8 KDR KLHL41 L3MBTL3 LAMB1 LBH LHX8 LINC00324 LINC00472 LINC00622 LINC00996 LINGO1 LMBR1 LOC100128727 LOC100288320 LOC100288985 LOC100506798 LOC101927746 LOC283683 LOC285095 LOC643733
LOC653602 LOC729680 LONRF2 LRATD1 LRIG3 LRP4 LRRC70 LVRN LY6H LY75 LYPD1 MAB21L1 MALRD1 MAMDC2 MANSC1 MARCKSL1 MARS2 MEF2C MEGF10 MEX3B MFSD6 MGARP MMP1 MMP9 MPP7
MYCT1 MYF5 MYH1 MYO1B NES NETO2 NID2 NIPSNAP3B NOS3 NPNT NPPC NPTX2 NPY1R NQO1 NR5A2 NRARP NTNG1 NTSR2 NUF2 NXT2 OLFML1 OR51E1 ORC6 OSBPL3 OVOS2P
P2RY1 P2RY14 P2RY8 PABPC4L PABPC5 PAMR1 PBK PCDH17 PCDHB10 PCDHB14 PCDHB15 PCDHB7 PCSK1 PDGFD PDP2 PF4V1 PITX2 PLCL1 PLEKHG1 PLPP3 PLVAP PLXNA2 PMCH PODXL PPBP
PPEF1 PPP1R36 PRDM1 PSG2 PTBP2 PTP4A3 RAPGEF4 RASGRP1 RASL12 RBP7 RERG RFLNB RGCC RGS5 RHOJ RNF182 ROBO1 SCN4B SEMA3C SEMA3F SERPINI1 SHISA2 SIGLEC10 SLC16A14 SLC16A6
SLC26A4 SLC27A2 SLC35F1 SLC38A11 SLC51B SLC7A11 SLITRK5 SMCO3 SMIM43 SNHG20 SOX11 SOX7 SOX9 SPAAR SPARCL1 SPINK13 SPRTN SPRY1 ST6GALNAC3 ST8SIA4 STC1 SYNC TAFA5 TFPI2 THBS4
TIMP4 TIPE1 TM4SF18 TMEM100 TMEM150C TMEM231 TMSB15A TMTC1 TMTC2 TNFRSF4 TNN TOX TPPP3 TRIL TSPAN7 TXK TXLNG UBD UNC5B USP54 ZBTB16 ZBTB6 ZEB1 ZNF184 ZNF195
ZNF711

Set: cediranib 9933475 human GSE32569 sample 2642
Study: GSE32569
